View De-Differentiation Central Nervous GSE118731 3
Mus musculus, Enrichr library RNAseq Automatic GEO Signatures Mouse

Study: GSE118731
Set type: genes differentially expressed between conditions of a GEO RNA-seq study

Up-regulated or higher (250):
A2m, Acot11, Acsl6, Adam11, Adam22, Adamts16, Adamtsl1, Adgrb1, Adgre1, Adra1a, Agt, Aldoc, Amer2, Amph, Ank2, Dao, Apba2, Aqp4, Arpp21, Ascl1, Atp13a4, Atp13a5, Atp1a2, Atp1b2, B3gat1,
Bcan, Bsn, Ca10, Cacng5, Calb2, Camk4, Cbln1, Cbln3, Ccdc190, Cckbr, Cd209a, Cdh20, Cdh4, Cdhr3, Chgb, Chl1, Chst10, Chst8, Cldn10, Clec10a, Cmtm5, Cnpy1, Cntn1, Cntn2, Cntnap4,
Cpne4, Crhr2, Crispld2, Csf1r, Ctnna3, Cybb, Cyp2j9, Dbx2, Dclk3, Ddo, Diras1, Diras2, Disp3, Dlgap1, Dnah5, Elovl2, Epha6, F13a1, Faim2, Fat2, Fcgr2b, Fcrl2, Fmn2, Fmod, Frmpd2,
Frrs1l, Fut9, Fxyd1, Gabra4, Gabra6, Gabrg2, Galnt6, Gdf10, Gfap, Gjb1, Gjb6, Gjc3, Gldc, Gli1, GM10715, GM10722, Gm13835, Gm20481, GM21738, Gm6649, Gpm6b, Gpr158, Gpr162, Gpr20, Gpr37,
Gpr37l1, Gria1, Gria2, Gria4, Grid2, Grin1, Grin2c, Grm3, Grm4, Gucy2g, Hapln2, Heyl, Hjv, Hsd11b1, Hydin, Igsf21, Il1b, Ina, Inpp5j, Itgal, Itgb8, Jakmip2, Jph4, Kcnc1, Kcnc4,
Kcnd2, Kcne5, Kcnip3, Kcnj10, Kcnj9, Lgr6, Lrp1b, Lrrc38, Lrrc4b, Magi2, Mamdc2, Mapk10, Mapk8ip2, Megf10, Meis1, Mlc1, Mmd2, Mpeg1, Mrgprh, mt-Nd5, mt-Nd6, Mtss2, Mybpc1, Myh14, Myo16,
Myo1f, Nalf1, Nap1l2, Nap1l5, Nefl, Negr1, Neurod1, Neurod2, Nfam1, Nfasc, Nlgn1, Nlgn3, Nrcam, Nrxn2, Nrxn3, Ntrk2, Ntsr2, Nwd2, Olfm3, Olfml1, Olig1, Olig2, Opalin, Or51e1, P2ry12,
Paqr9, Phactr3, Pin4-ps, Pld5, Pln, Plppr4, Plxnb1, Ppargc1a, Ppp1r14c, Ppp2r2c, Prelp, Prkcb, Ptn, Ptprd, Ptprn2, Rasgrf1, Rergl, Rfx4, Rimklb, Rps23-ps2, Rtn4rl1, S100b, Scg2, Scg3, Scn4b,
Scrg1, Sh3gl2, Shisa9, Sidt1, Slc13a3, Slc16a7, Slc17a7, Slc1a2, Slc1a3, Slc22a3, Slc22a6, Slc38a11, Slc39a12, Slc6a1, Slc6a11, Slc6a20a, Slc7a10, Slc8a2, Slitrk1, Slitrk3, Smim45, Snap25, Sncb, Sobp, Sox8,
Spock1, Spock3, Sptb, Srl, St8sia3, Stmn3, Stx1b, Stxbp5l, Sv2b, Syngr1, Syp, Syt1, Tceal6, Tmem130, Trhde, Trim9, Trpm3, Tspoap1, Ttyh1, Ucma, Unc80, Usp2, Vstm4, Wscd2, Zcchc18

Down-regulated or lower (250):
2200002D01Rik, Acot9, Acsl5, Acvrl1, Adam15, Adcy4, Adgrf5, Adgrl4, Adm, Afap1l1, Akr1b8, Alyref, Anapc5, Angpt2, Ankrd13a, Anxa2, Anxa3, Ap2s1, Apba3, Apln, Apol10b, Arap3, Arhgap22, Arhgap8, Atp5f1e,
Atp5mf, Atp5mg, AU021092, Bax, Bcl10, Bean1, Bin3, Calu, Capg, Card19, Casp8, Cav1, Ccn1, Ccng1, Cct5, Ccz1, Cd109, Cdc16, Cdc34, Cdc42ep3, Cdca4, Chmp6, Chpf2, Clic1, Colgalt1,
Creb3l4, Csf1, Cstb, Ctla2a, Ctps1, Ddx28, Depp1, Dhh, Dhrsx, Dram1, Ece1, Ecscr, Eda2r, Edn1, Eif1a, Eif2s1, Eif3i, Elob, Emcn, Emg1, Emp1, Eogt, Ephb4, Ercc1, Esam,
Esd, Ets1, Exoc6, F2r, Fam110c, Fbln2, Fez2, Fgd5, Fkbp5, Flt4, Fn1, Ftl1, Fxyd5, Gars1, Gch1, Gm11836, Gm13736, Gm14305, Gm20695, Gm42791, Gm4724, Gm9790, Gm9830, Gpn2, Gpx4,
Gpx7, Grk6, Grpel1, Gtse1, H2-T22, H60c, Hmga1, Hmox1, Hspa12b, Hspb1, Jcad, Kcnq1, Lefty1, Litaf, Lpin3, Ly75, Map3k11, Map3k3, Mapkapk3, Med22, Med8, Mgmt, Minpp1, Mgat2, Mrpl11,
Mrpl20, Mrpl33, Myct1, Myl12a, Nadk, Nectin2, Nfkb2, Nfkbia, Niban2, Nkx1-1, Nme2, Notch4, P2ry2, Pecam1, Pfdn1, Pgam5, Phlda3, Pih1d1, Pim3, Plin2, Plk3, Plpp1, Pnkp, Pnp, Ppib,
Prdx4, Prnd, Procr, Prom1, Prss23, Psmc3, Psmd8, Pgf, Ptx3, Pxn, Qsox2, Ralb, Rassf1, Rflnb, Rhbdf2, Rhoc, Rhod, Rhoj, Rin1, Rnaset2b, Rnd1, Rnh1, Robo3, Robo4, Rpl10-ps3,
Rpl13, Rpl29, Rpl36al, Rpl37, Rpl37a, Rpl41, Rpn2, Rps14, Rps18, Rps19, Rps25, Rps27l, Rps28, Rras2, S100a6, Sack1g, Sat1, Scarf1, Sdcbp2, Sec13, Sem1, Serpinh1, Sertad1, Sgk1, Sgms1,
Shc1, She, Slc22a14, Slc35e4, Smim12, Smpd3, Sms-ps, Snrpb, Sox17, Sqor, Srgn, Swap70, Taldo1, Tax1bp3, Tceal9, Tes, Tfpi2, Tgif1, Thbs1, Tie1, Tle5, Tm4sf1, Tmem43, Tmod3, Tmsb15b2,
Tmsb4x, Tnfaip2, Tnfrsf12a, Tnfrsf1b, Tpbg, Tpm4, Trappc4, Trappc6a, Trim16, Tsfm, Tubb6, Txn1, Txndc17, Txnip, Ube2i, Ubtd1, Ulbp1, Vsig10, Vwa1, Wars1, Wdr36, Wwtr1, Yrdc, Yy2, Zfp968
